Organism: Homo sapiens
Source: Enrichr library LINCS L1000 Chem Pert
Set type: genes differentially expressed after treatment with a drug or compound
Resource: https://clue.io/

Up-regulated or higher (67):
ABCA5, ABCA6, ACTB, ADAMTS7, ADD3, AKIRIN2-AS1, AKR1C3, AKT1, APOE, APPBP2, ARID5B, ARL4A, ART1, ASIC2, ATP11A, ATXN10, BCL10, BHLHE40, BOP1, C5, CA4, CALHM2, CALM1, CALU, CD209,
CDC25B, CDK10, CENPS, CSTB, CTF1, CYP51A1, DHRS7, DUSP9, ECEL1, EHD2, ELAVL2, EXOG, FAM184A, FGF5, FOXI1, GAPDH, GATA4, HDAC6, IFT81, JPT2, KLHL21, LEPR, MNAT1, MTMR7, PGRMC1,
PKP3, RHOV, SKIC2, SMARCA4, SORBS3, SOX11, STXBP1, SYK, SYNGR3, TMEM106C, TNPO2, TOR1AIP1, TP53, TPI1, WNT7A, WSB2, XBP1

Down-regulated or lower (27):
PNLIPRP2 IL6ST HNRNPH2 CPNE6 GABRP APLNR TRAPPC6A NOC2L GABBR2 BAIAP3 IDH2 LYRM1 IDH1 RPAP1 COPB2 IFT122 CHRD ZNF783 PAGR1 CLN3 ICAM3 ZNHIT2 ACO2 ARPC2 NPY6RP
EIF2B3 PLEKHH3

Set: CPC013 VCAP 6H-s1057-10.0
